CPC002 VCAP 6H-benzamil hydrochloride-10.0
Homo sapiens, Enrichr library LINCS L1000 Chem Pert

Set type: genes differentially expressed after treatment with a drug or compound
Resource: https://clue.io/

Up-regulated or higher (34):
KAT7, CDV3, PMPCB, IFNA2, PEX5, NRXN2, CD4, ALDH1A2, MTMR7, CDK10, IL16, NCR3, SEMA3B, ACBD3, C5, ADRA1A, MYO1F, PRY, KHDRBS3, MAP2K2, UTP25, NPAS2, ETF1, ITGB5, CTRB2,
RPS16, ECEL1, ACRV1, ATP8B2, EPB41L1, ATG10, MEIS3P1, HESX1, NBR1

Down-regulated or lower (34):
ANKRD36BP2, APEH, ARHGEF3, BLCAP, BSPRY, CDC14B, CDK2, CENPC, CHRNG, CLCN7, CRYZ, CXCR3, DSC2, EGR1, EML3, ENPP1, FKBP4, FMO2, GATA3, GOSR2, GYS1, HIVEP2, HLF, HNRNPH2, HSD17B12,
JADE2, KCNK1, MRM1, MRPS16, NOSIP, PGAP4, PRDX3, PRKCD, RXYLT1
